Organism: Homo sapiens
Source: Enrichr library LINCS L1000 Chem Pert Consensus Sigs
Set type: genes differentially expressed after treatment with a drug or compound
Resource: https://maayanlab.cloud/sigcom-lincs/#/Download

Up-regulated or higher (246):
A2M, ABCC3, ACAA1, ADD3, AEBP1, ALDOB, ALOX5, ANKRD46, AP1S1, ARHGAP29, ARHGDIB, ARID4B, B4GALT5, BAX, BIK, BST2, BTG2, BTK, C1QA, C1QB, CARD8, CCN3, CCN5, CCND2, CCNE2,
CD53, CD74, CD9, CDCA4, CDKN1B, CDYL, CEACAM1, CFB, CFH, CHI3L2, CISH, COL4A5, COLEC11, COLGALT1, CP, CPOX, CRABP2, CSGALNACT1, CSNK1D, CTBP1, CTSZ, CXCL13, CXCL14, CYBRD1, CYP17A1,
CYTL1, DCLK1, DCTPP1, DDX17, DLD, DLST, DNAJA3, DYRK3, E2F8, EAF2, ECHS1, EFEMP1, EHF, EPHA3, ETHE1, EXT1, FABP4, FAH, FAS, FBLN2, FBN2, FCGR2B, FGA, FGB, FGG,
FOXO4, FXYD5, G6PD, GALC, GALNT7, GATAD2A, GGA1, GINS1, GOT2, GPATCH8, GPER1, GREM1, GRWD1, GSDMB, GSTA1, GUSB, HAMP, HAO2, HCLS1, HES1, HEY1, HLA-DRB1, HMGCS1, HNRNPA0, HOMER3,
HOXB2, HOXB6, HOXB7, HP, HPGD, HPX, HS3ST1, HSD17B2, ID1, ID3, IGLL1, IKZF1, IL10RA, INTS8, IRF4, ITFG1, ITGA3, ITGA5, JCHAIN, KAT6B, KCNN4, KLF7, KRAS, KRT19, KRT7,
LAMA3, LAPTM5, LBP, LCP1, LMNB1, LTBP1, LTF, LXN, LY6E, LY75, MAF, MAGEA3, MAGEA6, MAPK13, MATN2, MCM4, MED24, MGAM, MMP9, MPO, MSR1, MT1E, MT1F, MT1G, MT1H,
MT1HL1, MT1X, MTERF3, MXRA5, MYO7A, MZB1, NETO2, NID2, NOTCH2NLA, NPDC1, NPIPB3, NQO1, NR2F6, NVL, OAT, PAPOLA, PCNA, PGAP3, PLCL1, PLEKHF2, PLEKHM1, PLPP2, PLTP, POU2AF1, PRDX2,
PRKAR2B, PRKDC, PROM1, PRSS21, PTDSS1, PTH2R, PXDN, QSOX1, RALB, RANBP1, RARRES1, RBM12B, RHOA, RHOF, RNASE1, RND3, RNF19A, RPS6KA1, RRM2, RRS1, SDC1, SDC3, SEMA3C, SH3BP5, SLC12A2,
SLC15A2, SLC30A1, SLC37A4, SLC44A4, SLC5A6, SLC75A1, SLC7A8, SLCO2B1, SNCA, SPOCK1, SSPN, SST, ST3GAL5, STAR, STK3, STS, SYT1, TBXA2R, TCIM, TFPI2, TGM2, TM2D1, TMEM164, TNFRSF17, TOR4A,
TPD52, TREM2, TRPS1, TYMS, UBE2J1, UPK1B, USP48, VPREB3, VPS13B, VTCN1, XPO7, YWHAZ, ZDHHC6, ZMYND8, ZNF217, ZNF224, ZNF253, ZNF589, ZNF652, ZNF706, ZNF91

Down-regulated or lower (246):
ABAT ACTA1 ADAMTS1 ADGRL2 ADRB2 AIDA AKAP1 ALDH1A1 ALDH2 ALDH3A1 AMZ2 ANXA5 AOPEP ASNS ATG3 AUTS2 BCHE BCL11B BEX1 BFAR BHLHE40 BICD2 BIRC2 C2CD5 C4BPA
CADM1 CASP4 CCDC90B CCL4 CCNB1IP1 CD2 CD3D CEP57 CEP68 CES1 CHIC2 CKM CLNS1A CNPY3 COBL COL5A2 COL9A3 COQ8A CPVL CRYAB CSRP3 CST3 CSTA CX3CL1 CXADR
CXCL8 CYCS DEFB1 DERA DHRS2 DHRS9 DIPK1A DMD DMTF1 DPPA4 DSG1 DSP DUSP6 EGR2 EIF1AY ELP1 EML4 ENO3 ENPP2 EPHA2 EPN2 ETV1 EVI2A F2RL1 FBXO11
FCER1A FCGRT FCN1 FGFR3 FHL1 FKBP11 FOXN3 G0S2 GBP2 GK GLUD2 GPC3 GPX3 GSTA4 GSTZ1 HDAC6 HNMT HSD17B11 HSPA2 ID4 IFI16 IL1RN IL32 IL6ST ITGA7
JAM3 KCTD12 KLF4 KLF6 KLHL41 KRCC1 KRT14 KRT15 KRT17 KRT5 LAP3 LBH LGALS2 LGR5 LIMCH1 LIN7A LSM5 LST1 LYPD1 LYZ MAOA MAP7D1 MARCKS MCUR1 MID1
MMP10 MNDA MOCS2 MPPED2 MTMR2 MUC5B MYBL2 MYCL MYH2 MYL6B MYLK MYRF NANOG NANS NDFIP1 NDUFA7 NFKBIB NKX2-2 NNT NSA2 OPTN PACSIN3 PDLIM5 PGD PHLDA1
PKP1 PLAAT3 PLBD1 PLLP PLOD2 PLPP1 PLPPR1 PLS3 PLSCR1 PNMA2 POLD4 PPP1R15A PRRG1 PRUNE2 PSMD10 PTX3 QKI RAB21 RAB32 RABGAP1 RAD9A RADX RBMS1 RBP4 RBPJ
REC8 RETREG1 RGS4 RMND1 RNF130 RNH1 ROBO1 RPS4Y1 RSL24D1 RTN1 S100A10 SAT1 SC5D SCML1 SCNN1A SDC2 SELENOP SEMA4D SERINC5 SERPINA1 SERPINB2 SERPINF1 SERPINH1 SESN1 SGK1
SGPP1 SH3BP4 SLC25A6 SLC38A2 SMCO4 SNAP23 SPARCL1 SPTAN1 SPTBN1 STAG2 STATH STC2 STEAP1 STK17A STXBP6 SYNGR3 TACC2 TCAF1 TEX10 TF THBS4 TIMM8B TM4SF1 TM7SF2 TMEM123
TMEM134 TMEM38B TMEM47 TMSB15A TNFAIP3 TNFRSF11B TNNC1 TNNT1 TPPP3 TSPAN8 TTC39A TXNIP USP11 UTP14A VAMP2 VDAC1 YAP1 ZEB1 ZNF106 ZNF281 ZYX

Gene set: Oxaliplatin
